Organism: Homo sapiens
Source: CM4AI KOLF21J CRISPRi Gene Perturbation Atlas, Harmonizome

Up-regulated genes (306):
ABCC3, ACOT4, ACRBP, ACSL5, ADAM12, ADGB, ADGRD1, ADGRG5, ADGRG7, ADORA3, ADTRP, AJM1, AK4, AKR7A3, ALDH1L1, ALPK2, ANGEL1, ANKRD30B, ANKRD53, AP2S1, APBB3, AREG, ARHGAP8, ARHGDIG, ARMC12,
ASCL3, ASRGL1, ATG13, ATOH7, ATP4B, ATP5F1A, ATP5MC2, AXDND1, B3GNT6, BRINP2, BSND, BSX, BTD, C10orf90, C11orf91, C1QTNF9, CA6, CATSPER3, CAV2, CBX3, CCDC17, CCDC172, CCDC71L, CCDC9B, CCNF,
CCNL2, CD19, CDCP2, CELSR2, CEP120, CEP19, CFAP107, CFAP157, CHCT1, CHD9NB, CHL1, CHST5, CLCN2, CLEC2D, CPHXL2, CRH, CRIP2, CTH, CYP2C19, CYP3A4, CYP4B1, DACH2, DDI2, DEPDC7, DES,
DHRS7, DIP2A, DNAH10, DNAH2, DNAJC5B, EFCAB12, EFCC1, EIF4G3, EIF5, ENO1, ENPP6, EQTN, ERP27, ESRRB, ETV2, EXOSC4, EXOSC9, F5, FAM111A, FAM20C, FGR, FLI1, FLRT3, FMO3, FNDC8,
FOLR1, FOSB, FUT3, FUT5, FZD9, GABRA1, GALNT11, GDPD3, GLYAT, GNLY, GOLGA6C, GOSR2, GPR150, GPR179, GPR61, GPR68, GRIN3B, GTF2F2, GUCY2D, H3C10, HDAC6, HJV, HMCN2, HMGB4, HPR,
IFITM5, IGF2BP2, IL11RA, IL16, IL19, IL9R, INCA1, IQCN, ITGAD, ITGB3, ITGB7, ITIH2, IZUMO1, KCNJ10, KCNMB1, KCNT1, KHDRBS3, KIAA1217, KLHDC2, KLHL1, KLHL34, KRT222, KRTAP5-10, LCP2, LDB3,
LGALS2, LGI1, LOC114841035, LSM1, LYPD5, MAB21L2, MAG, MAP1LC3C, MFAP4, MID1, MMP3, MPI, MPP4, MRGPRX3, MRPL15, MRPS9, MSC, MUC16, MYH15, MYL11, MYOC, NACA2, NDUFA9, NKX1-2, NLRP14,
NOC2L, NPAP1, NPM1, NT5DC4, NUDT18, NUP214, NWD1, NXT2, NYX, OIT3, OLIG1, OPRK1, OR2A14, OR2B6, OR56A3, OXT, P2RY2, PASD1, PCDH20, PCDHA3, PDPK1, PDSS2, PHYHIPL, PIERCE2, PKD2L1,
PLA2G4B, PLAAT2, PLSCR1, PNMA5, PNPLA1, PNPLA6, POLR2J2, PON3, POTEF, POU4F1, PPBP, PPP2R2A, PRDM1, PRKCD, PRKCI, PROC, PRPH, PRR18, PRR20G, QRSL1, QSOX1, RAB25, RAG2, RASL10A, RBBP8NL,
RBM46, RBP4, RIMBP2, RIT1, RND1, RNF148, RNF24, RPL23, RPL37, RPLP1, RPS5, RSPH10B2, RSPH6A, SAMD15, SAXO4, SEC22B, SELE, SERP1, SERTM2, SGK1, SIGLEC1, SLC12A3, SLC22A7, SLC22A8, SLC22A9,
SLC6A17, SMPD1, SMTNL2, SNRNP70, SNRPD3, SPINK13, SPINK14, SPINK7, SPINK9, SPOCK2, SREBF1, ST18, STC2, STK25, TACR2, TBXA2R, TDO2, TEX101, TEX19, TEX48, TH, THADA, THRSP, TIMP1, TMBIM1,
TMED6, TMEM100, TMEM217, TMEM238L, TMPPE, TMPRSS4, TNFRSF9, TNPO3, TRAF3IP3, TRANK1, TRIM47, TRIM69, TRPV2, TSPAN1, TTLL2, TUBB1, UBXN8, UPB1, UROC1, USP44, VAT1, VAV1, VN1R2, VSTM2B, VWA3A,
WDR64, WFDC9, WIPF1, ZFP92, ZNF99, ZXDA

Silenced gene: MRTFA
